LJP006 A375 24H-radicicol-3.33
Homo sapiens, Enrichr library LINCS L1000 Chem Pert

Set type: genes differentially expressed after treatment with a drug or compound
Resource: https://clue.io/

Up-regulated or higher (74):
ADIRF, ADM, AKAP8L, AKR1B10, AKR1C1, ALDOC, ASS1, ATF3, BAG3, CD55, CDKN1A, CITED2, CLCA1, CRABP1, CRYAB, CTH, DDIT3, DNAJB1, DNAJB4, DUSP1, EAPP, EGR1, FOSB, GABARAPL1, GADD45A,
GADD45B, GCH1, GDF15, GMPR, GNAI1, GPX3, H1-2, H2BC12, H2BC12L, HMOX1, HSPA1A, HSPA4L, HSPA6, HSPB8, ID2, IFRD1, IGKV4-1, KLF11, KLF4, ME1, NEAT1, NR4A1, NR4A2, NRCAM, NUPR1,
PADI2, PAPSS2, PDCD4, PLA2G2A, PPP1R15A, PRKX, PTP4A1, RGS2, RIOK3, SLC26A3, SLC7A11, SLPI, SPP1, SQSTM1, SULT1A1, TNFRSF10B, TNFSF10, TRIB3, TTC39A, TXNIP, UFM1, UGDH, WT1, ZFP36

Down-regulated or lower (62):
ACP6, AKR1B1, ANKRD10, ANO1, AREG, ARHGDIB, ATXN1, AURKB, CCDC85B, CCNA2, CDK1, DKK1, DPYSL2, DUSP4, DUSP6, ELK3, ENC1, EPHA3, ERBB3, EREG, FAM3C, FARP1, GRIA2, HADH, HMGA2,
HOPX, IGFBP7, INHBA, JAG1, LYZ, MCF2L, MELK, MTCL1, NES, NETO2, NFIB, NREP, NUSAP1, OSBPL10, PLAT, POLE2, POSTN, PPARG, PTPN12, PXMP2, RNF128, SEPHS1, SOBP, SPARC, SPRY2,
SRSF7, TCFL5, TGFA, THAP11, TLR4, TNC, TNS3, TOP2A, TRIM9, UPK1B, VCAN, XYLT1
